BCB000040-7488
Homo sapiens, Harmonizome dataset CMAP Signatures of Differentially Expressed Genes for Small Molecules

Set type: small molecule perturbation
Association: gene-small molecule associations by differential expression of gene following small molecule perturbation
Measurement: gene expression by microarray

Increased expression (99):
ZNF175, FLOT1, ARSD, HAP1, IGHM, H6PD, VSX1, EPHA2, NPIPB3, CD6, GFI1, SLC15A1, STMN1, NR6A1, ZNF44, CBLIF, MMP25, WIPI2, CABP5, ARHGEF28, KCNJ5, RPS4Y1, SLC28A3, STAB2, ING4,
SIX1, TRIM23, CCNP, FAM107A, SPTA1, SPTB, TCTN1, ADAMTS12, FNTB, CRYBG2, AGRN, OGFR, GGT1, MAF, VWA5A, ATP10B, SEMA5A, SLC67A1-AS, HP1BP3, AEBP1, DXO, APBB2, PLEKHO2, SMG5, SLC4A3,
GPER1, ALDH1L1, VPREB3, HSD3B1, SPSB1, SMG7-AS1, SLC1A7, RASAL1, KRT85, LILRB3, POU2F2, MCAM, FEM1B, KMT5A, FCGRT, IKZF1, IFFO1, CAPN10, CYP2W1, KDM5D, PRSS12, HOXA11, C1QB, HDGFL3, UBA6,
DCHS1, SLC17A2, PCLO, TK2, MVB12B, SNAP23, HS3ST3A1, BTBD7, CCND2, MAP4K1, COL9A3, HERC5, KAZALD1, LTBP4, UBXN1, NCAM1, TNFRSF11A, LHX6, ALDOB, ICOSLG, CHAD, FUT6, ODAD2, KRT14

Decreased expression (100):
- A1CF (APOBEC1 complementation factor)
- ACADS (acyl-CoA dehydrogenase short chain)
- ACP3 (acid phosphatase 3)
- ARPIN (actin related protein 2/3 complex inhibitor)
- ART1 (ADP-ribosyltransferase 1)
- ATAT1 (alpha tubulin acetyltransferase 1)
- ATP8B2 (ATPase phospholipid transporting 8B2)
- BARX2 (BARX homeobox 2)
- C10orf95 (chromosome 10 open reading frame 95)
- C1QTNF3 (C1q and TNF related 3)
- C22orf46P (chromosome 22 open reading frame 46, pseudogene)
- CD82 (CD82 molecule)
- CDK3 (cyclin dependent kinase 3)
- CNTN5 (contactin 5)
- DIXDC1 (DIX domain containing 1)
- DNAJC3 (DnaJ heat shock protein family (Hsp40) member C3)
- DSE (dermatan sulfate epimerase)
- DTX2 (deltex E3 ubiquitin ligase 2)
- E2F8 (E2F transcription factor 8)
- EGFL7 (EGF like domain multiple 7)
- EHHADH (enoyl-CoA hydratase and 3-hydroxyacyl CoA dehydrogenase)
- ELP6 (elongator acetyltransferase complex subunit 6)
- ENO3 (enolase 3)
- ERN2 (endoplasmic reticulum to nucleus signaling 2)
- EXD3 (exonuclease 3'-5' domain containing 3)
- FAM110B (family with sequence similarity 110 member B)
- FBXO22 (F-box protein 22)
- FILIP1L (filamin A interacting protein 1 like)
- FRK (fyn related Src family tyrosine kinase)
- GCNT1 (glucosaminyl (N-acetyl) transferase 1)
- GNA14 (G protein subunit alpha 14)
- GRPR (gastrin releasing peptide receptor)
- H2AC14 (H2A clustered histone 14)
- H2AC18 (H2A clustered histone 18)
- HDAC4 (histone deacetylase 4)
- HEY2 (hes related family bHLH transcription factor with YRPW motif 2)
- HOXA3 (homeobox A3)
- HOXC8 (homeobox C8)
- INO80D (INO80 complex subunit D)
- IRF6 (interferon regulatory factor 6)
- KIT (KIT proto-oncogene, receptor tyrosine kinase)
- KLF3 (KLF transcription factor 3)
- KLHL28 (kelch like family member 28)
- L2HGDH (L-2-hydroxyglutarate dehydrogenase)
- LINS1 (lines homolog 1)
- MACIR (macrophage immunometabolism regulator)
- MAFB (MAF bZIP transcription factor B)
- MAP3K6 (mitogen-activated protein kinase kinase kinase 6)
- MBTPS2 (membrane bound transcription factor peptidase, site 2)
- MCC (MCC regulator of Wnt signaling pathway)
- MEGF8 (multiple EGF like domains 8)
- MNMIP1 (manchette microtubule inner protein 1)
- NDST2 (N-deacetylase and N-sulfotransferase 2)
- NDUFAF7 (NADH:ubiquinone oxidoreductase complex assembly factor 7)
- NHLRC2 (NHL repeat containing 2)
- NPY1R (neuropeptide Y receptor Y1)
- NSUN6 (NOP2/Sun RNA methyltransferase 6)
- OSGIN1 (oxidative stress induced growth inhibitor 1)
- PADI3 (peptidyl arginine deiminase 3)
- PDE9A (phosphodiesterase 9A)
- PER3 (period circadian regulator 3)
- PIPOX (pipecolic acid and sarcosine oxidase)
- PRPH (peripherin)
- PTPRCAP (protein tyrosine phosphatase receptor type C associated protein)
- R3HCC1L (R3H domain and coiled-coil containing 1 like)
- RAB3A (RAB3A, member RAS oncogene family)
- RASIP1 (Ras interacting protein 1)
- RCN1 (reticulocalbin 1)
- RCOR3 (REST corepressor 3)
- REEP1 (receptor accessory protein 1)
- RFTN1 (raftlin, lipid raft linker 1)
- RIGI (RNA sensor RIG-I)
- RIN1 (Ras and Rab interactor 1)
- RLN1 (relaxin 1)
- RPGRIP1L (RPGRIP1 like)
- SAYSD1 (SAYSVFN motif domain containing 1)
- SLC12A8 (solute carrier family 12 member 8)
- SLC26A2 (solute carrier family 26 member 2)
- SLC44A1 (solute carrier family 44 member 1)
- SLC8B1 (solute carrier family 8 member B1)
- SLIT2 (slit guidance ligand 2)
- SMARCD3 (SWI/SNF related BAF chromatin remodeling complex subunit D3)
- SMG1 (SMG1 nonsense mediated mRNA decay associated PI3K related kinase)
- SMIM14 (small integral membrane protein 14)
- SNTA1 (syntrophin alpha 1)
- SYNPO (synaptopodin)
- TAF13 (TATA-box binding protein associated factor 13)
- TEDC2 (tubulin epsilon and delta complex 2)
- TICAM1 (TIR domain containing adaptor molecule 1)
- TMEFF1 (transmembrane protein with EGF like and two follistatin like domains 1)
- TMPRSS4 (transmembrane serine protease 4)
- TRIM21 (tripartite motif containing 21)
- UCHL1 (ubiquitin C-terminal hydrolase L1)
- VPS9D1 (VPS9 domain containing 1)
- WWC2 (WW and C2 domain containing 2)
- ZMAT5 (zinc finger matrin-type 5)
- ZNF227 (zinc finger protein 227)
- ZNF76 (zinc finger protein 76)
- ZNF862 (zinc finger protein 862)
- ZSCAN26 (zinc finger and SCAN domain containing 26)
